Silenced gene: ZNF205
Species: Homo sapiens
Database: CM4AI KOLF21J CRISPRi Gene Perturbation Atlas, Harmonizome

Up-regulated genes (217):
OR2J3 PCDHGC4 C8B GLYATL3 GFRA3 TBC1D21 CDSN YARS1 DMTN TAS2R5 DNAH14 TIGIT CD209 KCNA2 KIF4B FPR3 CXCR5 ADGRE3 SCEL NFILZ ZNF705D DGAT2L6 MYOZ2 LHFPL7 KCNJ5
FAT3 VCAM1 SLC26A8 CDK5R2 GAL3ST2 LRP10 H3C14 KCNC2 RAB17 ZCCHC3 FBXW4 ZC3H11C TMPRSS11F DCT NAT16 PYDC1 CALCB PYROXD1 COL11A2 GLDC C1QTNF9 TMCO2 CNTNAP3C RAG2 TEN1
ART1 HORMAD1 B3GNT3 SLC6A2 FZD1 GBP1 HLF SERPINE2 C19orf73 GBX1 RPS6KC1 UGT1A8 FOXE3 ARX LY6L CPB1 TLE4 FAM90A11 SPATA31C1 CTU2 C8orf48 PCDH10 SYT6 PMP2 CFAP276
NTN3 VPS53 OR2AJ1 CERKL GABRA6 STOML3 ATP2C1 IGFL3 DSCAML1 HSF2 ZNF366 TECTB TMEM132B CCDC125 MAGED4 ZNF683 FAIM VEGFD LCN9 SUGCT SLC35E4 SLC9A9 CGB2 SORBS3 PDK4
CHIA CLRN1 CCL5 SGCG PCDHGA12 WNT7B C2CD4A TERB1 CD3E PASD1 GATA2 OSGIN1 SLC28A1 PTAFR STEAP4 KCNK18 KRTAP9-3 ST6GALNAC1 CD244 IZUMO3 CCNB3 RGPD4 MGAM GDF9 H2AC25
ACRV1 DLX3 TTF2 ZAR1 CELA2B AGAP2 TDO2 PCDH9 GMNC FAM13A NOTUM FZD5 SERTM2 MCHR2 FER1L6 CAMP ARHGEF6 RMND1 GOLGA6L2 CIMIP3 OSBPL10 SLC6A1 MRPS35 NPR3 DLX2
C1RL EPO ANKS4B GJB5 TPBGL COL6A5 PCDH15 LAMB2 EFCAB12 CHMP5 GRM4 MAGEB3 IL5 CBX8 GABRP MR1 PRPF39 TTC24 IFRD2 C2orf78 PARP8 PAGR1 DGCR6 PACSIN3 TIAM2
TAS2R13 CLIC3 GNAT3 WFDC6 NPIPB8 ITGB2 PCDHGA4 COXFA4L2 ZPLD1 HTR6 DMRT3 SLC2A2 CCDC197 ZACN EZHIP TMEM40 SCN3A CIMAP2 LARP4B TRADD MAMLD1 CYBB APOC2 UGT2A1 CPO
CPSF1 DAO ADH1A ENTPD8 CBLN3 GBF1 SYNE3 PDE6A MPIG6B ADAM7 MSANTD1 SHC4 HRG ALX4 NUTM2F BHLHA15 MYCT1
